Organism: Homo sapiens
Source: Harmonizome dataset NIBR DRUG-seq U2OS MoA Box Gene Expression Profiles
Set type: drug perturbation
Association: gene-drug perturbation associations by differential expression of gene following drug perturbation
Measurement: gene expression by RNA-seq

Increased expression (1):
- TMEM258 (transmembrane protein 258)

Decreased expression (1):
LDLR

Gene list: BC-06-CP81_0.01uM
Dose=0.01uM, Amitriptyline, 5-HT Reuptake Inhibitors;Nav1.4 (SkM1) Sodium Channel Blockers;Norepinephrine Reuptake Inhibitors targeting SCN4A (Novartis, 2160)
Link: https://pubchem.ncbi.nlm.nih.gov/compound/2160
